Experiment: NR2C2 KO MOUSE GSE21903 CREEDSID GENE 2200 UP
Species: Mus musculus (genes given as human orthologs)
Database: ChEA3 benchmark signatures
Content: genes that go up after a single transcription factor is knocked out, knocked down or overexpressed (GEO study)

Genes (273):
SDR42E1, SERPINC1, SMDT1, ERRFI1, GLTPD2, ALB, ITIH4, PHYH, ITIH3, RPL35A, GOT1, RPS26, TM7SF2, F2, PLG, CNBP, RPL26, CLEC4F, IGF1, CCT5, RPL32, RPL28, CP, ATP6V1G1, ENHO,
SUSD4, RPL15, AADAT, RPL6, RPS11, PNPLA7, HSD11B1, RNASE4, RPL5, RPS4X, FGG, F11R, CD302, RPL22L1, RPL13, DCN, TIPE1, RPS13, AQP1, VTN, FGB, ATP5PO, FDPS, ATP5PD, H3-3A,
FLNB, MTX1, RPL39, FGA, RPS18, RPL27, RPS6, RPS3, NDUFB6, SSR4, RPS23, FAU, ORM2, ASGR2, C8A, CLEC2D, SEC61B, RPL13A, COMT, F12, RPS16, RPL17, GCAT, RPS27, RPS5,
ITIH2, DAZAP2, SLC22A7, RPL41, CSAD, EEF1B2, MRPS28, PYGL, UBA52, GSTO1, PDIA5, HSPD1, IFITM3, SELENBP1, RPS8, HMGCS1, CTSH, C8B, CFH, IGFBP7, IGFBP2, IGFBP1, CISH, CHCHD2, GPLD1,
GSTP1, PIGQ, MSMO1, CALM2, PSMA5, ABCB11, RPL10, RPS9, RNF125, TFR2, AFM, COLEC10, RPS25, LSR, CPN2, GULOP, SERPING1, OSGIN1, SRD5A1, URAHP, RPS24, COX17, APOF, NUDT7, RPL7,
PGK1, SERINC3, TMED10, KRT18, SERPINF1, HRG, ATP5F1C, PCK1, PAH, MGRN1, RPL3, MIF, RPL23A, MT2A, RPL8, RPS28, RPS2, CHCHD10, ORM1, MRPL20, RSRP1, NDUFB11, EEF1G, PROC, SERPINA11,
CTSL, HAO1, EGFR, HSPE1, ADH4, ID3, MAD2L2, FOXA2, FGL1, RPL11, FDX1, RPL10A, HPX, FBXO21, MYL6, C3, CPB2, F11, CROT, EIF3H, RPL36, HAMP, HEBP1, APOA2, RPS20,
RPL37, PHLDA1, RPL37A, UPB1, CFHR2, RPS21, RPL38, PZP, RPS7, COL18A1, FAM47E, PPIB, ATP1A1, RPL18A, RPS15A, RPL36A, COX7A2, TTC39C, AVPR1A, ELOVL3, VKORC1, FN1, IDI1, RPL9, RACK1,
KYAT3, ATP5F1A, RPS12, RPL18, GRPEL1, APOA1, AGXT, TPT1, C4BPA, ECHDC2, SLC10A1, SRA1, DHCR7, PSMB4, SDHB, RPS14, BHMT2, LRG1, KNG1, RPL34, DEGS1, FETUB, ASNS, SLC19A2, RPL7A,
SQLE, GADD45G, ACSM1, PIGR, C6, CFI, RPS17, SDHD, EHD3, RPL30, CRIP2, RPS27A, SEC61G, HHEX, APOC4, OCEL1, PSMA7, PMVK, RPL19, TSPAN4, ANGPTL1, CYP7B1, RABAC1, UGT2A3, RPL12,
RPL35, APCS, CD5L, RPS29, RPL23, RPS10, UQCRH, NDUFS6, APOM, FBL, ANG, RPLP1, RPLP2, C2, F10, RPLP0, ST3GAL1, SERPINF2, COX5A, CCS, ATP5F1B, HINT1, PGLYRP2
